# BRD-A94756469_-666_HEPG2_6.0_h_10.0_um

Organism: Homo sapiens
Source: Harmonizome dataset LINCS L1000 CMAP Signatures of Differentially Expressed Genes for Small Molecules
Set type: small molecule perturbation
Association: gene-small molecule associations by differential expression of gene following small molecule perturbation
Measurement: gene expression by L1000 assay

Increased expression (106):
PTBP2 CD9 NUP58 SOX9 PRRC2C PROM1 ZBTB10 TCF7L2 DUSP6 1060P11.3 CXCL8 INHBA CDK17 PMAIP1 TFPI SYNJ2 FOSL1 ATG12 MT1E IER2 FZD6 BIRC2 SAT1 SLC2A3 TSC22D2
HBEGF SON RYBP ATF3 HES1 NR4A3 EFNA1 RUBCNL MAP1LC3B SERTAD2 UFM1 ATRX WIPF1 EGR1 COL11A1 EDN1 H1-0 ATF1 ATP1B1 BBX PLOD2 DMTF1 ATP2B1 CRABP1 ELF1
DNMBP IER3 WSB1 XIST JUN COL5A2 F2RL1 FOS FZD7 ADM TXNIP TNFAIP3 PDP1 SFRP1 CDKN1A PLAT BACH1 NFAT5 EGR2 SPRY1 MEIS2 TIMM22 MBNL1 CXADR GADD45A
NFE2L2 MPPED2 PHACTR2 TCF4 FNDC3B CEACAM1 NR4A1 GBP1 CXCL10 TXNL4B SMAD3 SMURF2 H4C3 ID2 DNM3 ANKRD11 RGS1 MS4A1 GADD45B GAD1 PNISR ANKRD28 LEPROT MAFF VIM
TANK FKBP1B CHIC2 BTG3 SLC25A36 CCN1

Decreased expression (55):
ACTG2, AKR1B10, ANXA6, APPBP2, BEX3, C1orf116, C6orf62, CA12, CALM1, CDKN2C, CES1, CRYBG1, CSRP1, CX3CR1, CYB5A, DCN, DNAJB1, DPYSL2, EFEMP1, EIF5, FXYD6, FYN, GPX3, HNRNPA0, HPGD,
HSPA1A, HSPA8, IGKV1-5, IGL, IMPA2, KEAP1, KIF20A, MAT2A, MSH6, MYH11, NELL2, NETO2, NPY1R, PKM, PRR7, PRUNE2, RPS11, RRS1, S100P, SERPINB5, SET, SOX4, STEAP3, TMEM100, TPM1,
TRIM16, TSPAN8, TSPYL5, XBP1, ZW10
